# Tmao Trimethylamine N-Oxide Cardiac GSE129756 1

Organism: Mus musculus
Source: Enrichr library RNAseq Automatic GEO Signatures Mouse
Set type: genes differentially expressed between conditions of a GEO RNA-seq study

Up-regulated or higher (250):
Wbp1l, Lrrc8a, Map4k2, Tubb2b, Ms4a4a, Ccdc157, Tiparp, Mylk4, Hhipl1, Zfp276, Rgcc, Tnxb, Stim1, Rasgrp2, Stxbp6, Ophn1, B4galt4, Rhobtb1, Timp3, Mcf2l, Asap1, Tll2, Rock2, Arhgap27, Rin3,
Mstn, Bcl2l1, Ncor2, Srrm2, Abcc5, Kmt2a, Mon2, Inpp5d, Klhl2, Inf2, Lrrc58, Syde2, Hjurp, Ifi211, Ier5, Ubr4, Trrap, Bcat1, Sox17, Tnfrsf21, Sla, Slc31a2, Ttll7, Per2, Dop1a,
Sorbs3, Rev1, Maff, Dbp, Plod2, Dst, Sptbn1, Frmd4b, Ccnt2, Klf15, Rerg, Adap2, Cipc, Lin7a, Max, Mxd4, Arrdc2, Syne2, Mtr, Sesn1, Rnf144b, Nus1, Mertk, Plekhg2, Plxna2,
Notch4, Dync1h1, Pde7a, Ccdc85a, Klf3, Slc44a2, Banp, Trib1, Hecw2, Hipk1, Birc2, Ndrg1, Marchf1, Nktr, Rapgef2, Nt5e, Jcad, Ppp1r3c, Gnptab, Zhx3, Hlf, Ptpn23, Aff1, Sptan1, Fkbp5,
Trim47, Map3k6, Serpine1, Mycbp2, Lpin3, A4galt, Il34, Pik3r6, Mapk12, Obscn, Wee1, Lrp1, Cyb561, Washc4, Clk1, Fgfr3, Hivep2, Gm14434, Slc38a2, Tep1, Pten, Ccdc71l, Il15ra, Smg1, Lrrc8c, Gas2l1,
Epb41, Myh7b, Proser2, Zkscan3, Zfp638, Narf, Lancl3, Pik3r1, Fam168a, Sbk1, Stard8, St3gal1, Cmklr1, Amd1, Rbm5, Lama2, Birc6, Man2a1, Trp53inp1, Sox18, Serpini1, Nr1d2, P4ha2, Stc2, Sec14l1,
Slc4a8, St7l, Slc1a5, Pgf, Helz2, Map4k3, Mdm4, Pkd1, Ttpal, Fam117b, Xpo6, C2cd2, Ammecr1, Il6ra, Calcrl, Zfc3h1, Prickle3, Ankrd12, Cacna1g, Osmr, Foxo3, Klf13, Pald1, Lims2, Rab31,
Sema7a, Prex2, Lvrn, S100a10, Tef, Fcgr3, Fam107a, Ttn, Lifr, Acer2, Arhgap31, Trip10, Klf10, Atp10d, Glt28d2, Men1, Ms4a6b, Txlna, Sf3b1, Zbtb16, Apba1, Ago3, Egfr, Cpeb1, Gpt2,
Klhl38, Tes, Nherf2, Mid1ip1, Mypn, Pkn3, Sorcs2, Herc1, Xdh, Zzef1, Zc3h11a, Per3, Pde10a, Castor1, Rasgef1b, Sned1, Ahnak, Herc2, Jade2, Ampd3, Pde4c, Dab2ip, Sfpq, Thbd, Kat14,
Edar, Zfp236, Apex2, Ahctf1, Myo9b, Ms4a6c, Bclaf1, Wdfy3, Stk35, Osgin1, Hpcal1, Flt1, Hif3a, Prdm15, Ncoa3, Adcy6, Picalm, Mtmr4, Mafg, Tlr7, Zfp946, Slc25a33, Zbtb26, Ston1

Down-regulated or lower (250):
Arhgef19, Dusp5, Tbx5, Klhdc7a, Ppp1r10, Cavin2, C130074G19Rik, Tpst1, Zfp113, Gprc5c, Cbx4, Rrad, Pnrc2, Rcan1, Hhex, Lingo3, Cd38, Kctd1, Synm, Fli1, Slc16a13, Zfp799, Chst7, Uaca, Adra1b,
Jade1, Rims4, Gtf2ird1, Setd1b, Prox1, Ptbp2, Pnrc1, Colq, Tcf3, Aqp7, Pla2g15, Nck2, Slc12a7, Arid3b, Tspyl5, Smad3, Tm4sf1, Ets1, Zc3h6, Srrm4, Myo6, Zfp46, Ccdc88c, Fzd5, Tspan15,
Srcap, Arhgef10l, Foxj2, Hs3st5, Ric1, Leo1, Mmp14, Ralgds, Fam13c, Zbtb10, Cxxc5, Bhlhe40, Unc5b, Sp4, Bend4, B3gnt2, Cd79b, Dtx4, Bcl2l11, Nrp1, Sema6a, Zbtb7b, Mthfr, Meis1, Tob2,
Ldlr, Amigo3, Asb18, Afdn, Asxl1, Arrdc4, Lzts1, Swap70, Meox2, Dnajb1, Rnf152, Gem, Ifnlr1, St8sia4, Tjp2, Mtss1, Mitf, Bcl11a, Lmcd1, Nhsl1, Gm12751, Col3a1, Garem1, Fosl2, Ankrd34a,
Fam222a, Spata13, Pou2f1, Mecom, Hlx, Sox4, Ahdc1, Tek, Pip5k1b, Amotl2, Cx3cl1, Bahcc1, Ptk7, Adamts4, GM9747, Pax5, Clmp, Emc8, Slc41a3, Efnb2, Klhl6, Zfp608, Gask1b, Rreb1, Mif4gd,
Eeig1, Frmd6, Neurl3, Pcdh17, Prickle1, Irx4, Cmc2, Cdon, Acvr1, Bend3, Lurap1l, Dact3, Uck2, Ift70b, Ptpn4, Acsl3, Elf1, Arhgap18, Nr4a1, Slc16a9, Dennd2b, Gja1, Tnfsf10, Kcnk3, Mcc,
Tlcd5, Zfp442, Ppp1r3b, Foxo6, Kif2a, Auts2, Nxt1, Tspan18, Dact1, Hspa12a, Wdr6, Nxpe4, Nucks1, Yes1, Nectin2, Slc25a36, Tmem171, Gbp9, Tnfaip2, Tox3, Zc3h12d, Vangl2, Arhgap28, Lonrf2, Rcor2,
Igkc, Sos1, Zfp827, Inhbb, Snai3, Rgl1, Cytip, Cecr2, Csrnp3, Zik1, Fign, Ppargc1b, Marcks, Trmt9b, Bdnf, Gse1, Pdcd7, Bmal1, Klhl4, Clec7a, Ppp2r2a, Ccdc102a, Vps37b, Col5a3, Rab20,
Cd93, Pde4a, Vegfc, Irs2, Cldn5, Lrrc32, Afap1, Cav3, Cdc25a, Bcar3, Deup1, Rfwd3, Zfp810, Plekhh3, Sin3a, Cnksr3, Nim1k, Clock, St6gal1, Tet2, Prickle2, Slc25a25, Mrpl23-ps1, Nedd9, Rflnb,
Mef2c, Vstm4, Itgb6, Zfp9, Dab2, Ube2ql1, Rasgrf2, Mfsd12, Sik1, Zfp395, Zeb2, Tet1, Septin4, Rab11fip5, Kctd12b, Gata4, Klhdc8a, Cd79a, G0s2, Spats2, Add3, Myzap, Fam181b, Rnf144a, Chst15

Study: GSE129756
